K562 MOMELOTINIB 100NM 24H
Homo sapiens, Enrichr library Sciplex Drug Perturbation Signatures 2025

Set type: genes differentially expressed after treatment with a drug or compound
Resource: https://jaspar.elixir.no/

Up-regulated or higher (500):
AAMDC, ABHD2, ABHD5, ABI1, ABI2, ABL1, ACACA, ACAP2, ACYP2, ADAMTS6, ADCY8, ADGRV1, AFG2A, AGO2, AGPS, AHCYL2, AKAP12, AKAP9, AMN1, ANAPC7, ANK3, ANKRD11, APLF, ARFGAP3, ARHGAP6,
ARID1A, ARK2N, ARPC5L, ARRB1, ARTN, ASXL1, ATAD2, ATF7IP2, ATP2B1, ATP6V0E1, ATRX, ATXN2, AZIN2, BACH2, BCAS3, BDP1, BMP2K, BMPR2, BRD4, BRIP1, BRWD1, BUB1, CAMK2G, CAPN1, CASK,
CASP8AP2, CBX3, CCAR1, CCDC18, CCDC82, CCDC86, CCNI, CD58, CDC25A, CDC25C, CDC42BPB, CDC73, CDCP1, CDK13, CELF1, CENPE, CENPP, CEP104, CEP162, CFLAR, CHD4, CHFR, CHPT1, CHSY1, CLASRP,
CLCN6, CLPTM1, CMIP, CNOT10, CNOT4, CNST, CNTNAP2, COG7, COLEC11, COP1, COPB2, CPEB4, CPPED1, CREB5, CRK, CSNK1G1, CSNK2A2, CSPP1, CTBP2, CTCF, DAAM1, DCAF17, DCAF6, DCBLD2, DCLRE1C,
DCP2, DENND4C, DHRS3, DHX9, DIAPH1, DIAPH3, DIDO1, DIPK1A, DNAJC7, DOCK8, DOT1L, DSCAM, DST, DYNC1LI1, E2F3, ECE1, EGLN1, EHBP1, EIF2A, EIF2S2, EIF3A, EIF3I, EIF3K, EIF3L, EIF4G3,
ELF2, ELK4, EPHB6, EPRS1, EPS15L1, ERLEC1, ERO1B, ETFA, ETV6, EXOC4, EXOC6B, EYA3, EZH2, FAM222B, FANCA, FAR2, FARS2, FARSB, FKBP14, FLNA, FOXO3, FYCO1, FYN, GABRG3, GAK,
GALK2, GALNT10, GALNT2, GALNT5, GALNT6, GATAD2A, GATAD2B, GET1, GIGYF2, GIPC2, GLG1, GMEB1, GMPR, GNAI3, GNB1, GOLGA1, GOLGA8B, GOT2, GPATCH8, GPC5, GPHRA, GRAMD1A, GUSB, H2BC5, HACE1,
HBG1, HBS1L, HECTD4, HERC2, HERC4, HINT1, HMGN1, HNRNPM, HS2ST1, HSPA4, HUWE1, IDH1, IDH3B, IGF2BP2, IGF2R, IMMT, INPP5B, IP6K1, IPO9, IQSEC1, IREB2, IRF2BP2, IST1, ISYNA1, JARID2,
JMJD1C, KANSL1, KCNQ5, KIAA0232, KIAA0586, KIAA1328, KIAA1958, KIF13B, KIF14, KIF18B, KIF20B, KIF3B, KLHDC3, KMT2A, KMT2C, KNTC1, KPNB1, KRT18, LDAH, LDHA, LEPROT, LGR4, LIN54, LRBA, LRIF1,
LRP10, LRPPRC, LTBP1, LYN, MACF1, MAP1B, MAP3K5, MAP3K7, MAP4, MAPK9, MAPKAPK2, MARCHF3, MAU2, MBD4, MBOAT1, MBOAT2, MBTPS1, MCAM, MCM3AP, MCU, MDM4, MED13, MEF2C, MFSD2B, MGAT5,
MICAL3, MICU2, MORC2, MPG, MPRIP, MRPL42, MRPL45, MTCL2, MTF2, MTHFD1, MTHFD1L, MTREX, MYBL2, MYH10, MYO18B, MYO9A, NAA50, NACC1, NADSYN1, NCAPG2, NCOA6, NDC80, NDE1, NDUFS1, NECTIN2,
NEK7, NETO2, NF1, NFE2L2, NGLY1, NKTR, NOL4L, NOSIP, NSD2, NSMCE2, NT5C2, NUCKS1, NUP155, NUP214, NUP54, OAZ1, OLA1, OSBP, PACS1, PAK4, PALB2, PARD3, PARD6B, PCDH9, PCNA,
PDCD6IP, PDLIM5, PDS5B, PDSS2, PHF10, PHIP, PI4KA, PIAS1, PIH1D1, PIK3CA, PIK3CB, PIP5K1A, PIP5K1C, PLAGL1, PLIN3, PMPCA, PMPCB, PMS1, PNISR, POGLUT3, POM121, POMK, PPARGC1A, PPM1E, PPP1R12A,
PPP1R16B, PPP2R5D, PPP6R2, PRKCA, PRKCB, PRKDC, PRPSAP1, PSMA1, PSMC6, PSME4, PTGES3, PUM2, PXDN, QPRT, R3HDM1, RAB33B, RAB3GAP2, RAB5A, RAB6A, RABEP2, RALGAPA1, RAP1B, RASSF3, RBM41, RELN,
RERE, RHAG, RHBDD1, RHOBTB3, RMDN3, RNASE3, RNF111, RNF130, RNF138, RPL3, RPN1, RPS6KA3, RPS9, RREB1, RRN3, RSBN1, RSL1D1, RSRP1, SACK1D, SBNO1, SCAF1, SCAF11, SCAF8, SEC24A, SEC24C,
SF3A3, SF3B1, SF3B3, SFMBT2, SGO2, SHPRH, SIN3A, SLC13A3, SLC18B1, SLC38A2, SLC38A6, SLC6A6, SLF1, SNRPD2, SNX1, SNX14, SNX29, SORBS1, SORT1, SPATS2, SPCS3, SPIRE1, SPTBN1, SRGN, SRPK1,
SRPK2, SRRT, SSBP2, SSH2, SYCP2, SYTL2, TAC4, TACC1, TAF4, TANGO2, TASOR, TASOR2, TBK1, TCEA1, TCERG1, TCF20, TCF3, TEAD1, TFPI, TFR2, TGFB1, TGFBR3, THUMPD2, TIAL1, TIMM17A,
TIMP1, TLK2, TMCO1, TMED3, TMEM131L, TMEM165, TMEM245, TMOD1, TNFAIP8, TNRC6B, TOB2, TOP1, TP53BP1, TPI1, TPX2, TRAF3, TRAK1, TRNAU1AP, TRRAP, TSEN2, TSG101, TUBA1B, TUBD1, TUT4, UBAP2L,
UBE2E1, UBE3D, UBN1, UEVLD, UNC13D, UPF2, URB1, URM1, USP33, USP37, USP47, USP48, USP54, USP8, VAC14, VASP, VHL, VPS13C, VRK1, VTA1, WDFY2, WDHD1, WDPCP, WDR4, WIPF2,
WNT5B, WSB2, XBP1, XPO5, XPOT, XPR1, XRRA1, YES1, YIF1B, ZBTB38, ZDHHC14, ZEB2, ZER1, ZFAND6, ZFYVE9, ZMIZ1, ZMYND8, ZNF33B, ZNF451, ZNF521, ZNF609, ZNF638, ZNF800, ZRANB3, ZYG11B

Down-regulated or lower (499):
ANKRD13C, ACLY, PRRC2B, PRPF38B, AAK1, STK24, ARB2A, UBA2, TPM4, RPL10A, SLC35E2B, TBC1D4, IL10RB, IMMP1L, NCOA3, GCN1, NFATC3, ASH1L, DCHS2, KLHDC10, VTI1A, PSMB1, PPME1, HBG2, EXD3,
HDGF, BSG, TCF25, ASH2L, EIF2B3, LRP12, HEATR1, PSMC2, MED12, SHTN1, ITPR1, APRT, TM7SF3, KDM2A, RPF2, BCAP29, ELP2, MED27, SCD, DSG2, CSDE1, PRPF8, XRN1, ANAPC5, MTPN,
EIF1, PTPN12, SUPT6H, HSP90B1, TAF1, LMBR1, FOXP1, SERBP1, SLC25A1, AVL9, PPP2R5E, ATP2C1, GAD1, FLT1, ZKSCAN1, HP1BP3, GNAS, FHIT, EIF4G2, GYPE, SSR1, DCAF16, ARL6IP6, RPLP0, REST,
PDIA4, ARID4B, MAML2, FAM178B, KMT2E, XYLB, FDPS, ANKRD28, SMARCC1, WAPL, LNPK, MBOAT7, MRPS18B, ZCCHC7, ZNF148, ITFG1, PPP1R9B, UBR4, MSL2, NMU, ODF2, TRAM1, WDR36, XRCC4, AKAP8,
RPS8, FGF13, HSP90AB1, ENO1, ADIPOR2, GDI2, ELOVL6, ARHGEF12, STT3A, TLN1, TYW1, VMP1, IQGAP2, RPS21, SLC25A21, RPLP2, WTAP, IKBIP, RABEPK, H3-3B, TNPO3, FDFT1, OSBPL9, SEPTIN11, DMTF1,
NAP1L4, YY1, RESF1, HOOK2, PRKD2, ANK1, B4GALT5, CNOT1, SUPT5H, TPM3, GOLM2, APTX, HNRNPU, NCAPD2, ORC5, AKAP11, XPO1, MBD5, TERF2, SLC3A2, RPLP1, SFTPA2, LCLAT1, NUP188, NCEH1,
IPO11, DIS3L2, HPS5, LCMT1, DLGAP3, CARD11, TXNIP, GPBP1L1, AAGAB, ACSL4, RPL34, UBA52, CELF2, ARPC2, FAM120B, LRPAP1, TRAPPC9, EIF3J, NCAM2, DNAJC5, PPP2R5C, TM9SF2, SET, CBL, PDS5A,
CADM2, TRA2A, PTBP3, NFX1, SLC7A5, P2RX1, STMN1, RPS14, RBBP5, TJP1, SLC25A12, FYB1, TMEM120B, ZFPM2, PTPRC, MRTFA, AQR, CCDC14, LIN28B, THRB, FAU, SMG6, KDM3B, RAD54L2, DDX42,
RPS6, DHCR24, CPED1, PAIP2, NSD1, ITGAV, VPS72, CCDC137, MEIS2, LDLR, MAN2A1, SLC30A6, MYO3B, ALDH1A2, RPL9, FNDC3A, MFGE8, CSE1L, GNAQ, EP400, PABPC1, RDH11, ARL15, DHX57, KCTD3,
MAPK14, POU2F1, RPS12, SSB, DHX15, TANGO6, USP45, PTDSS2, FBXO28, TOR1AIP2, UBAP2, SYAP1, ASAP1, PRKRIP1, IMMP2L, PTPN1, UBXN4, DDHD1, CD59, OXCT1, TMEM273, CHST11, PAN3, SNX9, NAP1L1,
CDK8, SMYD3, BRAF, AP3B1, WARS1, TFF1, CALR, RPS29, DDX5, RPS27, MAD1L1, UBR1, PIEZO1, ST6GAL1, MCPH1, ATP1B3, RCL1, MCF2L2, CYBA, IFNAR2, TOMM20, ACTR3, BAZ1A, EIF4G1, TBL1XR1,
DHCR7, WDR33, SENP5, UBE4B, PAAF1, RPL22, RPS6KC1, PRKD3, STRIP2, CDK6, TRIM37, RNGTT, ARL8B, RAD21, GDA, STXBP5, MSI2, SLC25A37, VPS54, PTP4A2, GOLPH3, KPNA3, RNF38, ACSS2, ALG13,
ATP13A3, IARS1, TAF2, EIF2AK4, CENPK, MAP4K4, ZNF789, GCLM, PPP1CA, RPL29, TNFRSF8, DNAJC11, RTN3, EFTUD2, CDC42BPA, SMAP2, CMSS1, N4BP2L2, KDM4B, PLCB1, SFPQ, FUBP3, PICALM, CDC45, RNF41,
ENOX2, PSMA5, ATG10, ENSA, ABCC4, NCOA2, TYW1B, SHARPIN, TUT7, RORA, RAD51B, NUDC, HNRNPD, UCK2, MTFR1, GAPDH, HSP90AA1, KIDINS220, MACC1, HCFC1, ZBTB35, RIPK1, USP15, ELAPOR2, RNF24,
KRIT1, SNAP29, ACAD10, ANTXR2, TRAM2, BTBD7, SREBF2, CLIC1, VEGFA, PPP2CB, ATAD3A, RPS15, SUZ12, GSTCD, GSTP1, PLP2, HIP1, ITCH, FTL, TCF12, SAMSN1, SLC35F2, POTEF, HNRNPA2B1, HDAC8,
RBFOX2, NLK, EEF1D, KDM1A, SEPTIN6, SLC39A11, UTP6, RPS18, BAZ1B, CHKA, EEA1, ST3GAL2, SETD2, ZC3H13, MCM3, NOL9, BCL2L1, ECPAS, GOLGB1, TMBIM6, XRCC5, PRRC2C, FBXW7, GOLGA2, PTEN,
TTF2, RPL7A, SCAI, RPL35A, DNMT1, YTHDC2, THOC2, COMT, RPL19, TUBB, GART, EML4, COPG2, OGA, CTNNBIP1, ATF5, SON, PSMD2, GALNT11, DENND5A, UBL4A, SLC25A16, GAB2, DESI2, OSBPL3,
GATA2, FOXJ3, TGOLN2, HSPA5, TUFM, TTC17, SLC2A3, RHBDD3, MDM2, CD2AP, PPM1G, AHCYL1, MAPKAP1, ATP11C, RPSA, TRIP12, BAZ2B, YLPM1, SMC4, SOX6, KPNA6, CCDC88A, SLC25A36, WWP1, PHF19,
COLGALT2, CLIC4, SPG11, P4HA1, INTS8, AGPAT5, INO80, POLD1, ABCC1, CHEK2, HIPK3, RPL35, SERPINB6, SGMS1, CHORDC1, ANKRD17, KIF2A, PPP4R3A, RB1CC1, SLC25A3, TFCP2, TMEM50B, EIF4E, SSBP1, RBM6,
VWA8, CLCN7, RAB27A, TBC1D22A, MKLN1, UBAC1, FAM193A, HOOK3, TNRC18, ARID2, FBXL13, FAF1, GAPVD1, MPHOSPH8, PTER, PLEC, KTN1, CMC1, DHX30, KHSRP, MTCH2, TENM1, FBXL2, ANP32B
